Organism: Mus musculus
Source: Enrichr library RNAseq Automatic GEO Signatures Mouse
Set type: genes differentially expressed between conditions of a GEO RNA-seq study

Up-regulated or higher (250):
Twf1, Smpd3, Ywhaz, Nop56, Eif3c, Ddx39a, Gm9797, Polr2l, Dstn, Klk6, Ckap4, Teddm3, Dsg3, Klk7, Hspa5, Eef1g, Slc5a8, Cdca3, Pdap1, Cip2a, Cd59b, Calm1, Ehf, Sqle, Elovl1,
Krt1, Tpx2, Tdg, Pa2g4, Rad23b, Mybl2, Endou, Igsf3, Tcf23, Dhrs9, Incenp, Pfkl, Gars1, Hmgn1, Mapk6, Eif4g1, Slc39a6, Kif2c, Prmt1, Krt6a, Ace2, Snrpg, Set, Cenpe, Enah,
Uck2, Cenpf, Arpp19, Slc7a11, Ttk, Nubp1, Psat1, Ddx21, Krt16, Cd44, Gm10076, Nop10, Dkc1, Sptlc1, Lig1, Nhp2, Sh2d5, Csta3, Apobec3, Gk, Pdia3, Lyar, Hmgb2, E2f8, Gsta4,
Ldlrap1, Avpi1, Gm10053, Txn1, Ncapg, Vstm5, Abce1, Eif2s2, Zfp593os, Prc1, Mcm3, Hspd1, Tuba8, Jpt1, Tacc3, Smc2, Atp1b3, Ahcy, Hspa9, Aspm, Fabp5, Vcp, Lypd5, Serp1, Uqcrq,
Kif15, Rbm3, Etf1, Shmt2, Slpi, Serbp1, IL1F9, Krt17, Zfp738, Grpel1, Serpinb3b, Slc5a1, Eme1, Dsc1, Rcn1, Ola1, Mrpl57, Higd1a, Ndufc1, Kpnb1, Alyref, Cflar, Cdca2, Mcm7, Serpina9, Il1rn,
Kif4, Timm13, Pgam1, Blmh, BC117090, Ptprz1, Ero1a, Sprr1b, Anln, Diaph3, Ca13, Kif23, Chi3l1, S100a8, Hspa4, Galnt6, Sprr2a2, Slc2a1, Ugcg, Pabpc1, Cdk1, Cct5, Eef1d, Mxd3, Knl1,
Defb4, Tpd52, Rit1, Hnrnpa3, Ccnb1, Wfdc5, Eif1ax, Gpr15lg, BC100530, Ehd4, Ran, Dbf4, Sdc1, Gspt1, Pla2g4b, Spink12, Nucleolin, Cd24a, Cct8, Hmmr, Psmc1, Eif4e, Klk9, Rars1, Tubb5,
Sgo2a, Csnk1a1, Egln3, Dusp5, Mki67, Aqp3, Slc37a2, Bdh1, Rpl41, Rptn, Slc25a48, Il36rn, Klk13, Tpi1, Marcks, Hnrnpab, Ide, Pla2g4e, Nap1l1, Gpd2, Lce3f, Gja1, Degs1, Ptges3, Ptges,
Gsta1, Rab11a, Krt6b, Kif11, Mcm5, Bzw1, Krt14, Sec61g, Top2a, Stfa1, Nop16, Lce3e, Pgk1, Pclaf, Cfl1, Nme1, Gjb2, Casp14, Sprr2d, Arf6, Nsun2, Lmna, Nav3, Npm1, Mrpl12,
Ranbp1, Nfe2l2, Uba1, Tgm3, Nucb2, Cltc, Sgo1, AI661453, Lgals7, Pde12, Rpn1, S100a9, Snrpd2, Slc13a3, Il36a, Csta1, Klk11, Rrm1, Kif20b, Hsp90aa1, Slc25a39, Stat3, Rrm2, Esd

Down-regulated or lower (250):
Tsc2, Flg2, Pnisr, Tnni2, Gm37102, Col27a1, Mybpc1, Jph1, Synpo2, Map1b, Krt24, Prss23, Rab6b, Arhgap20, Srgap2, Serpinf1, Scd1, Rabep2, Myh4, Atp2b4, Zhx3, Abi3bp, Coq8a, Pygo1, Tra2a,
Pcolce2, Ndrg2, Socs2, Alox12e, Ntn4, Marchf2, Hspa12a, Rbfox1, Atg16l1, Krt15, Crim1, Auts2, Neb, Lmod2, Ca3, Filip1, Ccdc80, Penk, Dzip1, Camk2n1, Ankrd23, Dync2i1, Xpc, Kif21a, Chst15,
Tmem109, Fbxo32, Synm, Cavin2, Pak3, Hspb1, Rab11fip4, Map4, Cacna2d1, Mgl2, Sox6, Frzb, Nexn, Gm42927, Pik3r1, Skint9, Skint5, Trim56, Ebf1, Myh1, Klf9, Kcna1, Sspn, Pbxip1, Ttc3,
Gabbr1, Tnnt2, Cmya5, Il11ra1, Scin, Rab30, Sparcl1, Ttc28, Setbp1, Add3, Fmod, Fcgbp, Timp4, Timp3, Scaper, Ttn, Nkd2, Krtap3-2, Ninl, Hlf, Ppp1r3a, Smtnl1, Tgfb2, Mylpf, Scara5,
Pard3b, Fn1, Nrap, Arl4a, Ago4, Meltf, Tmem229a, Dpt, Fgfr2, Zc3h6, Col7a1, Ccdc136, Cttnbp2, Cntln, Sema3d, Zfp644, Cnmd, Utrn, Akap6, Itpr1, Itgbl1, Dcn, Smarca2, Sptbn1, Gsn,
Smoc2, Myh3, Paqr7, Trim7, Limch1, Gm10600, Tnnc2, Cpxm2, Aff1, Peg3, Trim2, Trdn, Tmem164, Col17a1, Tcea3, Myl1, Dab1, Crebrf, Abcc5, Cox6a2, Lmod3, Trf, Txlnb, Aff3, Atp1a2,
Nectin3, Ryr1, Ablim3, Gm13722, Cgnl1, Ahnak2, Col1a2, Tasor, Dach1, Gk5, Wfdc21, Ppp4r1l-ps, Npr3, Tnnt3, Golgb1, Ptpn14, Ntng1, Cacna1s, Cd55, Cacna1e, Cygb, Angptl7, Kcnc1, Syne1, Ube2c,
Tmod2, Ogn, Myh10, Pam, Myom1, Mpz, Akap17b, Abca5, Adipoq, Zbtb16, Dapl1, Serpinb6d, Myoc, Ecm2, Hspa2, Ank1, Mfap4, Mtss2, Postn, Traf5, Nbeal1, 5730480H06Rik, Tll1, Tnnt1, Zbtb20,
Tnrc6c, S100b, Igf2, Zbtb4, Myh7, Arhgef28, Itih5, Dmd, Mylk4, 3425401B19Rik, Flrt1, Arrdc3, Wif1, Asap2, Ankrd12, Zfp652, Kmt2a, Atp2a1, Nr3c1, Tpm1, Slc24a3, AC149090.1, Rere, Cilp, Pcp4l1,
Ar, Klhl41, Thsd7a, Ccnd2, Zfhx4, Tpm2, Myom2, Nuak1, Dst, Tcf4, Golim4, Zfp318, Plpp3, 9330159F19Rik, Plaat3, Arhgef26, Pde4dip, Mef2c, Slc43a1, Hrc, Kctd12, Corin, Ldah, Itpr3, Dlc1

Gene set: Commensal Skin Fungi Psoriasiform GSE144850 6
Study: GSE144850
